AF-99-HA02_10uM (part 2 of 2)
Homo sapiens, Harmonizome dataset NIBR DRUG-seq U2OS MoA Box Gene Expression Profiles

Dose=10uM, At-7519, CDK1/Cyclin B Inhibitors;Inhibitors of Signal Transduction Pathways;CDK2/Cyclin A Inhibitors;Apoptosis Inducers targeting CCNA2, CCNB1, CDK1, CDK2 (Novartis, 11338033)

Link: https://pubchem.ncbi.nlm.nih.gov/compound/11338033
Set type: drug perturbation
Association: gene-drug perturbation associations by differential expression of gene following drug perturbation
Measurement: gene expression by RNA-seq

Decreased expression, continued:
ESS2, PHF5A, MED8, KDM1A, ASF1B, TTI1, CEP89, LAMA5, MSMO1, CTU1, XPO6, VPS26B, U2SURP, SH3RF3, C5orf24, TARBP2, MPST, KBTBD2, MAEA, ARFIP2, PRR5L, ARMC6, HEXD, TLE3, POLR2H,
FASTKD5, RAD51, TELO2, CCNL2, GNL3, NAT14, SPATS2, EIF2B4, AK8, NRAS, IVNS1ABP, TWNK, DNAJB12, ZC3H15, TSLIG3A, EIF4B, NAB2, DDX11, RRP7A, EXO5, LRRC20, FBXO11, ANP32B, RBM8A, CCNA2,
DDX27, PUM1, RBIS, TAOK1, TP73, SIK2, STX18, TAB1, NAA60, NXN, WDR62, PINX1, NPRL2, KATNB1, NCKIPSD, SERTAD2, TTF1, SLC25A15, RAD54L2, IWS1, MED12, STK11, ZMYM3, GATAD2B, NFATC3,
TP53BP1, TTF2, SNAP47, LUC7L3, POLD4, COMMD7, SERTAD3, CPTP, KCTD10, C1orf50, HOXA11, TMEM60, VPS33B, MED13, SLC25A28, SPOUT1, WTAP, SART3, UACA, COMMD3, POLR1E, VAPB, STARD8, ARHGEF40, EED,
DHX35, BAZ1B, KLHL25, ZBTB22, NOL12, TMEM39B, IFFO2, SFR1, SLC26A6, VRK3, TNIP1, FAM20C, SARS2, AUNIP, TMEM70, KBTBD4, PPP2CA, TULP3, TBPL1, SDR39U1, GPR162, SERBP1, TFG, MIER2, LMNB1,
EXOSC6, TLE1, JMJD6, CFAP20, MRPL40, VANGL1, LSM6, HDDC3, SUPT20H, RAB5IF, SNRPA1, DDX50, SNRPA, RETREG3, EPN2, NOL6, MARK4, NOL9, WASHC1, ZNF529, AP1M1, REV1, SUGP2, RPUSD2, PYM1,
SERP1, SETDB1, SKA1, SRI, FAM47E-STBD1, STK11IP, PQBP1, WDR3, MPHOSPH6, G3BP2, JUND, TBP, MRPL30, SIK3, PAFAH1B1, NUP98, SLC2A3, RBL1, PLEKHF1, VPS37C, USP25, ACSL3, SEPTIN9, RRP8, RARA,
TIAM2, PICK1, AMDHD2, TRIM3, ADGRD1, ZNF584, RBM39, GMEB2, STAM, SAMD4A, PRR5, C1orf52, MAFG, SDR42E1, ZNF133, DR1, NFRKB, ALS2, SFPQ, YJU2, UQCC1, RAB10, NFKB1, TOR4A, ZNF446,
CBX8, CCDC6, ZNF239, OSBP, TMEM203, KIAA1217, NSFL1C, THG1L, SIRT6, ABL2, AIMP2, R3HCC1, KLC4, ARHGEF26, GTF2B, RAD21, CASTOR1, CDKN2C, CHKA, ELMOD3, GPBP1, UBN1, KIF11, SMIM26, ALPK2,
MN1, ATF7IP, MCAT, CENPL, NPR2, RNF115, ECSIT, NFYC, EXOC3, THEM6, TNS1, TTLL4, RAB34, GSK3B, DIMT1, UBTD1, RBM4B, ZNF599, CWC25, ZRANB2, CAND1, FOXO6, CHERP, WDR25, MIA3,
SYVN1, TRIM56, POU2F1, PCED1A, TMEM41A, ENKD1, EID2B, MXD3, TADA2B, MED21, PRPF3, TOR2A, ZNF473, KCTD15, ING3, BOLA1, CIAO3, GNPTAB, ACKR3, ASB8, ZNF250, BORCS6, CCDC22, C6orf89, FOXF2,
PYDC1, ZBED8L, YRDC, ANP32A, C19orf25, IMP4, ZFYVE1, ARF6, CGGBP1, PKN1, TRMT10C, WDR70, GMNN, ZNF496, SENP2, MADD, DCTN5, PLEKHG2, SRRM5, SMAD5, DTL, GLI3, ATP6V1H, RBM42, PLCD1,
MED27, RNF169, TMEM92, ZNF787, MDFI, POGZ, EZR, PPM1A, PPOX, RNF138, TEAD4, USP36, ARMC1, MAGED4B, COA3, SYNGR3, GAR1, PPP1R10, DHX30, MOV10, PER1, UBE2H, PPID, COQ8A, GSDMD,
ELOVL6, HMCES, EZHIP, FAM222B, TEDC1, TGFB1I1, NOL11, ZNF672, STAU1, TGFBI, SPG7, COX15, ZBTB17, IKBKB, PPM1G, TPRA1, ASH2L, SF3A3, MAP3K3, DHX8, ATP6V1B2, TMEM170A, GOPC, NOL7, KAT7,
RHOBTB1, MTMR12, BTRC, USP1, ATG3, WDR6, PBDC1, UBE2K, DNAJC11, TBC1D25, RAB11FIP5, ZFP64, RND3, NACC2, INTS9, DAPK3, CREB1, DKC1, TMEM101, CAB39, SDF2L1, CDIP1, SUPT6H, ZNF384, URB2,
TMEM200C, NOP2, CCM2, ZNF444, HSPB8, GPKOW, BAG2, SEC14L2, KLF13, AGFG1, DHRS13, TCF15, TRIM7, PHETA2, PLXNA1, SOX17, CDC27, BUB1, PNRC2, RNF40, ZNHIT6, RBMX2, MSH6, FAM168A, BRCA1,
CPSF6, NUAK1, UBOX5, ZNF644, CLASRP, MOB3A, VEZF1, FANCG, C2orf42, OTUB1, ZNF16, POMGNT2, CWC15, MVD, TGFBR2, CHCHD4, MAST3, MAP3K7, ELOVL5, ARAP3, CEBPD, CDC42BPA, MRPL15, KANK2, EIF5B,
CHEK2, REPIN1, TBC1D14, PREB, TCF7L2, HDAC5, SUOX, TWIST2, CRK, PHLDA1, ABCB9, PET117, NOA1, COA7, EXOSC2, HSPA14, FIZ1, DLC1, AP4M1, TTC1, ZNF706, CCS, NFIB, MRPL20, MRPS18A,
APBB2, TBC1D10B, TEX264, NRBF2, NSMCE3, CDR2, SAT2, ALKBH2, GTF3C1, BRD4, ESCO2, GPRC5C, MED15, CHD8, COPS7B, GDAP2, NUFIP2, DOLPP1, UBR5, BRD9, CTNS, NCOA6, BLOC1S4, ARHGAP11A, FBXL3,
SPC25, THAP4, SEMA4B, PI4KB, STIL, ZSCAN9, TSKU, WHR1, WBP11, METTL2A, SH3BP2, PPME1, FBXO5, ZMIZ1, ASDURF, NLRX1, NIFK, DHODH, RBBP5, ZNF668, MKLN1, HMGCR, KIF7, FBXO31, CLDN15,
MFSD2A, TSC22D4, IL18, CMTM3, UNC119, C4orf46, HS6ST1, BRD8, THUMPD3, EIF1B, HMGB3, KLHL9, NUBP2, TMEM167B, WAPL, C12orf43, ZNF335, MED16, RIPOR2, ZNF622, MAP3K14, ZNF580, RUSC2, WDR27, LRIG3,
KMT2E, SGTA, KCTD21, RNASE12, WDR48, CSNK1G1, EEPD1, STX4, MKS1, KRI1, MAPK7, CENPB, MTFP1, NADK2, PTBP1, GLI2, TMEM138, HINFP, MISP, SLC2A8, FNBP1, RITA1, HPS6, ORMDL3, NELFB,
USP24, SIX5, ZBTB42, ZNF71, PHETA1, CATSPER1, GJB3, RPUSD4, ZNHIT3, CDAN1, LENG1, UTP20, SIRAL2, GTPBP2, PRPF38A, HR, CDC42EP2, KCNC4, RPL39L, PIMREG, VPS39, SQSTM1, RAB11A, KRIT1, WNT5B,
MTUS1, CDC25A, KHNYN, TP53INP1, SYDE1, DDIT4, NFKB2, CHSY1, SNX21, SLC12A9, SMAD6, DUSP8, DHX37, TANC2, EPS8L2, ABLIM1, PLK2, POLR3A, GNAZ, POLR3H, CSNK2A2, ZNF207, NUDT19, ZFAND2A, URGCP,
STK17B, IFNGR1, YARS2, TCEAL8, CHMP4B, TICAM1, C8orf76, MTMR9, DCTN4, RPL23, ELL, NRF1, EIF2B5, KANSL3, ANKZF1, TRADD, PHGDH, AHSA1, RFWD3, SLC25A25, IDI1, SLC39A3, MBD4, RMP64, STK17A,
EXOSC7, SNRNP48, ZNF260, NAT10, COQ10B, NOTCH2, ZNF24, SYNRG, NLRP2B, ATAD5, DHRS7B, SLC25A38, ARHGAP10, HMBOX1, ATP6V0D1, SH3PXD2A, UNC119B, METTL17, TRMT61A, UBL4A, CDK9, GTSE1, CEP85, TTC31, FBL,
NIF3L1, MAP3K11, PDF, LIN9, PANK4, OXA1L, HNRNPD, FAF2, COQ10A, C19orf73, MAU2, KIF1B, SLC1A4, UBAP2, RGS19, SNRPB, MRPL57, CBX4, TBCCD1, CCDC88B, MAP2K5, THOP1, ZNF512, CITED2, MRPL45,
GMEB1, FAM117A, BTBD7, DENND3, PRR7, NSMCE4A, DCLRE1B, PTPN9, TUBB4A, PLEKHJ1, CBY1, TTPAL, LGALSL, MAD2L1BP, HOXC13, CTDSP2, LOXL4, PHKG2, USP42, JOSD1, WNT11, NOL10, HILPDA, MPV17L2, FASTKD2,
VLDLR, DDX6, SNN, GTF2IRD1, HCFC1, RNF135, AVL9, DCBLD1, SEMA4D, ETF1, TXNDC11, SMC5, FNTA, NKX2-5, SPATA2L, ATG7, EFNA3, CDKN3, TNRC6B, FAM185A, TBKBP1, LAMTOR3, GFOD2, NPPC, RNF114,
CEP72, TXNL1, PEX14, HSD17B7, COPS4, TCHP, HOXA7, RSRC2, HRCT1, ACCS, FOXP4, ZSCAN21, DDX42, RACGAP1, BAG5, HMG20A, STX6, SNRNP40, TPRN, CSNK1E, BRMS1L, ATXN7L3B, ITPKA, MMP24, TMEM185B,
ARMCX3, ZC3H3, TTYH2, CAPRIN1, CC2D1A, SDK1, FANCF, CROT, NFATC1, MEAF6, ZC3H18, EIF1AD, MED20, LZTS1, HACL2, FAF1, QSER1, MKRN2, RBM18, TAOK2, NR2F2, DEAF1, POGK, R3HCC1L, DCP1A,
CNOT8, DHX36, SH3PXD2B, LDB2, SYF2, ZNF317, FAM120C, NEU3, RFXANK, AMOTL1, ZFYVE26, TMEM18, SF1, MRTFA, POLL, DDX55, EDC3, CTR9, RBM48, RAB14, CENPT, PPP1CC, ADO, TEAD3, MAGEA3,
TMEM250, STX16, CBL, CEP131, ANKLE2, HSPB2, CLTA, MON1A, DOLK, BCL7B, FAM32A, TOP3B, PDCL, RAB11FIP4, CCNK, ZNF598, WDR18, FRMD5, TMEM186, RALGAPB, DNAJA2, VMA12, FEM1B, PYCR3, CENPM,
CCDC24, MYPOP, CNBD2, HMGCS1, SLC25A29, LDLR, MFHAS1, PTPN1, METTL4, DGAT2, VPS4B, PARD3, CHKB, ANKFY1, ZNF189, ORC4, CCDC28B, ZFHX4, SHQ1, JADE3, ZRANB1, FUBP1, UBE2T, KIAA1671, IGF1R,
SLC6A9, WDR5, AIFM2, MMS19, OSGIN1, TRAF6, TFCP2, SOX9, RNF20, ELP6, HES6, POLR2B, CLCN7, GTF3C3, KAZN, SSC4D, SIRAL1, GBA2, CDKAL1, LCK, INO80E, CIC, FBXO28, NCALD, ZNF248,
ANKRD13B, RPL18, TP53I3, NUDT16, MNT, HERC1, PITHD1, YLPM1, ATXN7L2, TUBA4A, ZSCAN2, FAAP100, LRSAM1, DPEP3, TYSND1, ADGRG1, SMOX, GPSM1, SLC20A2, SF3B4, RNF31, SMIM8, ZBTB34, MRNIP, RGMB,
RSBN1L, STX1A, DDX3X, PSMD14, MCL1, PPY, PCYT2, SETD1A, SAP30L, RUNDC1, NCF2, TIAL1, RAB7B, MYORG, TERF2, WDR73, HMBS, DCUN1D1, TRA2A, MAP3K4, BRICD5, ARHGEF10L, ALOX5, ZBTB24, PPP1R37,
ZNF791, GATB, CPSF2, BRAT1, DNAAF2, MRTFB, OXSR1, SNX8, MPP3, CEP57, KTI12, CRMP1, GINS3, PIM3, CUL4A, LMBR1L, KIF5B, NAF1, DUSP7, AHNAK2, PPP4R3B, MPLKIP, KIF20A, ACTR5, WIPF2,
RBM7, ASPM, PEX16, ANKRD13D, ARL4A, CCDC167, PDCD11, PBK, DNAJB5, DHX38, AAMP, USP9X, TOM1L2, KDM4B, AURKC, NMT1, RMI2, APPBP2, WDFY3, ZXDB, LMBR1, SKI, TOR3A, LHFPL2, RIN1,
PPP2R5B, MAPKAPK5, COX10, REST, POLR1B, ARHGAP19, ZFPM1, RORA, DDX10, DSTYK, PPCDC, NOVA2, NDST1, CCDC117, ZNF671, NT5C2, FANCC, MED9, MANBAL, REPS1, SAV1, MAGI1, JARID2, UBQLN1, LSG1,
BRD1, HNRNPR, BLM, ARIH1, SLC29A2, PANK2, ZNF827, MOGAT1, MRTO4, HMGN4, EIF5, C1orf174, ARMC8, FAM193A, DDIAS, DELE1, PDSS1, ZNF516, SMARCAL1, CCNO, ACTR8, SLC25A44, SPACA6, EXOSC10, OTULIN,
RECQL4, NELFA, NR1H2, NUDT18, KRT75, RAB3GAP1, EXT1, PAX5, RIOX1, CRTC1, CORO2A, BCS1L, POLD3, INTS2, EIF4ENIF1, ABHD10, MPPE1, NPIPB5, ZKSCAN1, PTPN21, MTFR2, GMPPB, ULK1, KIF26A, WDR46,
ETV2, RANBP10, ZNF22, BCL11B, CMTM8, CLTC, PHF21A, SCAF4, DHTKD1, B3GNT4, KIF15, PANK3, GIGYF2, MTG2, RAB23, INPP5D, RETREG2, CSNK1G3, RNF168, TM4SF1, BAHD1, RPF1, CSTF3, RPAIN, TPRG1L,
RIC8A, ALAD, PLPP3, FIP1L1, LYSMD4, CRKL, WASHC2A, ERRFI1, TGM1, APBB1, KHDRBS3, CBFA2T2, PACSIN3, HSPA1A, NKAPD1, MRPL38, SNRNP35, SSBP3, NAP1L4, MB21D2, DYNLL1, NAGK, METAP2, FUNDC1, TRIM35,
NCOA3, CAPN10, ZNF850, GINS1, LCAT, NEK2, GGNBP2, ENDOV, BLOC1S5, DNAJC14, SPHK1, ALG2, RAB20, FLCN, PTGES3, EZH2, CDV3, SELENOO, MYD88, VMP1, CHST6, RRBP1, UMPS, ZNF282, FBXO7,
TRABD, NR1H3, CD70, TAF4, MVB12B, ARHGEF18, SACK1H, ARFGEF2, ZNF783, MLLT1, EPHA2, CKAP2, STK39, WDR24, NFX1, PXMP4, ZNF395, ZKSCAN2, PER3, NR3C1, CKAP2L, STARD13, MEF2D, LLPH, ATG4D,
SLC25A17, RASGRF1, WDR7, TBC1D2B, TTC8, HOOK2, FKBPL, DYRK3, SRC, PIP4K2A, DAB2IP, NIPSNAP2, MOCS3, NAIF1, HOXC6, MASTL, BICRA, RRAGC, OCEL1, MDN1, ARHGAP29, MUSK, CCNQ, ORC5, SFT2D3,
GALT, FDXR, PLCG1, ADRA1B, ZNF586, ATL2, FLAD1, ELMO3, ABHD8, MDC1, RAPH1, ATMIN, TRIM45, RAB22A, MRPS6, GAPVD1, TMEM184C, PPHLN1, GLI4, PHF12, INO80, SYS1, CDC23, CXorf38, IFNGR2,
E2F4, SYNGR2, UBE2G1, XRCC1, EHD1, HEXIM2, POMT1, YPEL1, STK38, ZNF667, CDK7, LRFN1, MLXIP, SESN3, KPNA6, TNFSF9, UBE2R2, GPSM2, DDX52, IFRD1, SP100, RCC1L, LOC102724023, ARRDC2, MICAL3,
TAF6L, RNF187, ZSCAN22, HNRNPU, E2F2, IMMP1L, UBA2, RSPRY1, TRIM11, GRPEL2, TMEM39A, RALGPS1, PRRC2B, AATF, PUM2, FBXW7, ALKBH3, ARHGEF2, LGALS8, FBXO46, EHMT1, PBX1, IRX3, ZNF26, CACNB1,
FNBP4, TMEM187, UAP1, TUT1, SMARCA2, WRAP53, TRIM5, FOXK2, SCLT1, FZD5, NMNAT1, PPRC1, ZNF174, ANKRD2, ING5, SRP19, ARRDC1, NEIL3, IPO7, IQCC, FGD1, DUSP16, UBR7, TRERF1, DOK4,
ZC4H2, DCAF4, RNF38, NUP58, PHACTR4, TMEM263, PDCD7, SDSL, ZFP36L2, ZBTB3, ENC1, RAB29, PDGFB, ACAD8, LMTK1, TMEM80, PWP2, STN1, MCM8, ZNF12, PRPSAP2, BANP, PRIMPOL, ERCC6L, TPD52L2,
C21orf91, EPM2AIP1, HIF1A, KLHDC3, USP54, TCEANC2, NFIL3, PEX11B, LRRC59, GCLC, NFATC2IP, RMND1, NF2, MCMBP, ACD, LIN37, SEC22A, PRELID3A, RFC5, ITPRIP, CDR2L, INTS4, PLAA, DENND4C, RASGEF1A,
ZBTB35, ALAS1, BTF3L4, PSMA5, MIIP, CARD16, ZNF451, ZSCAN32, SRSF6, PDP2, DIPK1B, YY1, ABHD11, RFX1, MRPL50, UCK1, RNF217, NUDT4, VPS13D, SRBD1, THAP8, SIGIRR, IKZF5, AKAP9, GOLPH3L,
GSN, GTF2F1, STX12, TERF2IP, GOLGB1, UBR2, KIAA0232, PEAK1, AKAP17A, ZNF281, SNIP1, HSF2, PRICKLE1, RAB2A, OGDH, ADORA2B, CENPE, YTHDC1, GLYCTK, FGFR2, WIPI1, PTPN18, SLC9A8, DTX3L, EIF4E,
C3orf18, DVL2, SCO1, SLAIN2, DCLRE1C, KAT14, TIMM8A, CTDSPL, RNF24, C6orf47, KAT6A, PANX1, TLNRD1, DEDD2, GPATCH8, NCOA7, RPAP1, BICD1, EIF3L, KLF16, PPP2CB, EVI5, INSIG2, LRRN1, ZNF646,
SH2B2, CRAMP1, FARP2, GATD1, FLYWCH2, DIRAS1, SLC29A1, PRPF38B, VPS37B, SNAPC1, BNIP1, PLEKHG4B, SHROOM1, IFT27, ZNF487, ORC6, RXRA, TMEM51, RAMACL, BRD3OS, WDR91, ZBED1, TRAFD1, C11orf71, NUMB,
POLE, LTO1, RGPD8, WDR59, PPP2R2D, CTC1, WARS2, BUD13, ZFP36L1, CLTCL1, PRR14, ZNF404, TMEM44, CCDC93, ZNF875, YWHAG, ZNF480, ORC3, DIAPH3, SLC10A3, MAGEA1, CCDC28A, IPPK, ZNF45, PARP9,
RRAGA, SPINDOC, ZNF500, NUF2, TRO, ZSCAN18, DALRD3, PPP4R1, TNFAIP1, CCDC34, AKIRIN2, RBMX, CCDC174, TCF7L1, TNIP2, SOCS4, VASH1, FLT3LG, CCDC51, C3orf38, ZBED5, MED14, MTREX, MAP4, PHF1,
LZIC, XRRA1, KIF2A, SPPL2B, FUT1, MAK16, FAM219B, RPP21, PPP2R5D, EPHB3, TMEM121, SCAF1, DGCR2, TMEM68, SPC24, CNNM2, PAAF1, FKBP15, GPR39, HSH2D, TARS2, VRK2, AEBP2, ZNF549, RPP14,
GLIS2, WIPF1, DONSON, FAM174C, SIAH2, VIRMA, ORAI3, CNOT2, ST6GALNAC5, OBSL1, MZF1, GPATCH3, ASH1L, GPATCH4, KMT2B, PARN, RPUSD1, INPP5J, SLC9A3, GIPC1, PRC1, ERC1, DDI2, LMTK2, E2F6,
TRIM21, IGSF9, PIGC, USP37, CNPPD1, PTCH1, MPHOSPH10, TNKS2, POLR3C, TEFM, ZSWIM1, RMND5B, FDXACB1, PTCD1, ZKSCAN5, METTL22, MAP2K4, HARBI1, SNPH, INPP5K, NIPBL, STAT2, SPSB4, FOXN3, DNASE1L2,
PRKCQ, TIFA, SMNDC1, TREX1, PCGF1, WFS1, PLIN4, OGA, C15orf61, HERC2, ACBD4, ITM2C, DCAF15, TMPO, EPOR, ASPSCR1, ADCK2, SSBP2, CNOT6, CYP26B1, CDC42EP5, PCNT, PCYT1A, BCL3, HEATR1,
AP2A2, NSD3, TBC1D22A, MICALL2, ZNF276, ANGEL2, ZNF33B, MEN1, NAPRT, INHBE, MAPK6, GEMIN6, RBFOX3, ARHGEF17, ARL5B, CRTAC1, GPANK1, LINS1, CCDC163, ARHGAP31, NCKAP5L, RCAN3, GEMIN8, NUAK2, ZFYVE19,
MMADHC, NUP37, ZCCHC10, SAYSD1, CUL3, CBX3, NOL8, GFER, DTX3, RABGAP1, ING1, DYSF, IL4R, CENPVL3, MAGEH1, NBPF1, DDRGK1, TIA1, USP13, TBL1XR1, ACSF3, WDCP, MED29, COL16A1, SLC67A1,
GPR161, JKAMP, DPH7, USP3, RGS12, RHBDF1, COG3, POLR3E, RBM15, INHBA, LBHD1, CRYGS, LTV1, PALM, TENT4A, ACOT4, SEC24B, SRRM1, IMPDH1, TSPYL1, RNF139, KLHL22, AMBRA1, DYNC1LI2, CCAR1,
TMEM131L, CROCC, SMG1, HTD2, TMEM140, MCM4, CTBP2, TIGD5, MOCS1, ZNF263, TEKT4, MUC4, DOT1L, PRKCD, RAB21, RBCK1, EIF3B, PHF14, DDX28, SHROOM3, EME1, ARID3B, UNC13D, ARFIP1, ACTR1A,
GPBP1L1, LYAR, RASSF1, RHPN1, CLIP2, CLUH, KLF3, MAT2A, NR6A1, PTCD3, CDCA7L, SEC22C, RPTOR, TCEAL2, ADAT3, PIGW, ARSI, SESN2, SV2A, CDS2, RNGTT, GIT2, WSB1, RAD17, TRMT61B,
RAD51D, CDYL, GATAD1, AKAP1, GRB10, PARP12, MAP2K7, GTF2H4, PPP6R3, METAP1, ZNF316, LETM1, RIOK1, MED26, BORA, MTHFSD, FBXW11, SHOC1, SPEG, PTP4A3, NYNRIN, GLOD4, AGPAT4, MYO9A, RIC1,
SEC14L1, KLF6, GLCE, COIL, NADSYN1, CHST1, PTPN3, AMER1, SMAP1, ATXN2, ZNF655, PDCD4, DOK7, MAMSTR, UTP18, PDK2, TTLL1, INCENP, TMEM214, ZNF623, HEXIM1, FAM161B, HABP4, BTN2A1, PPP2R1B,
STK36, FBXW9, FBXO30, TNFRSF25, HOXB3, FAM110D, GPATCH2L, MOB3C, MICU1, NUDT13, ZBED3, FAM78B, DHX29, INTS12, TTC4, DPM1, CPAP, PRRC1, ZNF469, MND1, STEAP3, STK32A, PPARA, ZNF526, SRSF2,
VDAC2, FAM50A, CDKN2D, PGCKA1, TMED8, LRRC1, PFKFB2, VAV2, TMEM53, EHD4, PEX5, BCL9, FIGN, CCDC107, SPAG5, CMIP, SLC66A1, SH3RF2, ZNF766, CSRNP2, GLS2, HOXB13, NAA15, MPHOSPH9, S100A3,
DDX20, NOC4L, FAM187A, PDLIM7, MUS81, NGDN, HUNK, SLC25A12, NES, GTF3C2, AARS2, ATG14, PPP2R5A, AURKAIP1, ZNF362, AREL1, TSG101, PATL1, IFT38, MINDY1, FBXW2, CECR2, SERPINB1, ARHGEF11, ARRB1,
CPT2, ZNF32, MLPH, RAB26, WWC1, TNS2, ARHGEF10, HCCS, ABHD13, RIC8B, SRP54, PSMG1, LMO1, EP400, PAOX, NUB1, GOLGA2, NECAB1, KCNK6, STON2, PSD4, PIKFYVE, MED7, MOGAT3, EXOSC8,
RNF19B, KHK, SUSD6, SH3TC1, NLRC5, UTP23, KDM4A, TBC1D22B, CENPI, GSPT1, ZNF343, LRP6, LRRC57, RLIM, PHRF1, BIRC7, CEP78, SPOP, CABIN1, CDYL2, RNF166, LMO4, HSDL1, ATAT1, SIAH1,
XPO7, PPP4R2, PDLIM1, PSPC1, PIGV, ERCC6L2, UBE4B, DMAC1, MAGED4, NCBP1, HCN3, APTX, PABPC1L, ZBTB39, SLC35F3, PARS2, VGLL2, TFB1M, SYNJ2BP, FAM168B, USP20, JRK, SLC30A6, AP5S1, ZNF7,
PCK2, DAGLA, ZNF770, CEP55, CNOT10, MBLAC1, GPATCH11, TRIM6-TRIM34, ARL4D, PARP14, GNAI1, CLCF1, CEP250, FBXO21, FBXO10, PAPOLG, PIK3R3, SMCR8, GNG7, WDR13, RIN2, VIPAS39, PALM3, MCM3AP, RAB15,
GTPBP4, ZNF83, PATZ1, RANBP9, GPHN, TAF15, VPS28, ERBB2, ZFAND5, INO80B, IGF2BP2, ZMYND8, WDR35, RGS10, FNBP1L, RAPGEF2, TK2, NDC80, INPP4A, MAPK12, HYLS1, ABHD6, STON1, PLPP6, ZNF696,
ZNF627, NUP153, CASP7, MUTYH, CRBN, MICALL1, CLDND2, SLX4, SLC25A32, GPT2, ZNF561, SLK, FEM1C, HTR1D, ZHX2, TRIP11, SRPK2, GAS2L1, OVOL2, CLIC3, RGMA, NFKBID, ABAT, ZNF547, NANP,
WEE1, ABTB1, PRIM1, NFIA, FBXL5, NAMPT, HIP1R, HEMK2, NKX3-2, SLC27A1, MTPAP, CLN8, ZNF205, PDE7A, NLRP4, BRD7, ANKS3, ANAPC1, FBXL12, PIK3IP1, LRCH3, PDXDC1, ELP4, HYAL3, UBE2L5,
MGA, NOL3, MAP3K9, APOL2, AKAP13, ARID5B, TAF3, TOR1A, DERL2, TIGD1, LRR1, USP30, CCNL1, SEC24C, KHDRBS1, CCDC14, ZBTB9, PRXL2C, ESRRA, NOC3L, MAD1L1, PRDM4, HS1BP3, SPIRE2, CHCHD3,
ATP5F1A, SIPA1L1, NBAS, BRF2, ZNF234, LPIN2, INSIG1, SPATA12, CYB561D1, VPS13B, RASA4B, ZC3H10, SGO1, MORC2, TMUB1, F11R, PARPBP, TAC4, THOC6, TASOR2, NECTIN4, WDR37, ZNF738, SLC25A36, ZNF639,
PCCA, CALN1, SND1, ATG2A, SLC6A6, TVP23C-CDRT4, MRPS35, UPF1, TJP1, LARS2, MTF2, NOTCH1, GNA12, DNAJB6, MYO10, SLC7A6OS, SPTY2D1, YOD1, UBALD1, ZNF697, XRCC3, SLC66A2, FYN, JADE2, CUL4B,
MPG, SPHK2, RCL1, SCAF8, ZBTB47, ZNF75A, IDH3A, TBC1D17, GDNF, TUT4, UTRN, ZNF324, CCDC184, NDUFAF7, CAMK1D, CDC25B, MRM1, ADPRM, SLC25A42, RPS6KB1, RAB9A, BTNL9, SESN1, SPTLC2, INPP5E,
GGA2, SCD, ZNF830, RASAL2, ATXN1L, UPP1, MTMR4, GLP2R, TFB2M, AQR, LIN52, NGEF, RBM33, KLHL42, OTUB2, SGMS1, RBM25, ASCC3, NCBP3, MAF1, NFATC2, LZTR1, MBD1, GMPR2, PIK3R4,
WDR19, EXOSC3, KRTAP2-3, ZNF155, PTPRR, POLR1A, PRR14L, CUL1, GDI2, LENG8, CCNT1, GGA1, EXOG, RNF144A, ACOD1, DEPDC5, ARL10, GMPS, ACP6, DGKQ, PPWD1, TBL3, CEP95, WNT9A, NOTCH2NLC,
ATP13A3, CD2AP, HDAC6, CCDC71L, STRN4, ZNF638, RBM17, CHUK, SMARCAD1, ASAP3, METTL6, ZNF76, ROCK1, CCDC9, SPATA24, DYRK1A, NRBP1, RAB3GAP2, PRRC2C, MSANTD4, RASSF8, DCAF10, MAT2B, ADCK1, STAM2,
SAP30, TMEM87A, TRIM13, MED28, DHCR7, MIDN, ZBTB48, DPF1, ELP5, NECAP2, SLC16A3, STAMBP, ANKRD52, EDRF1, BCL9L, TUBB2A, C1orf21, RPP30, NAA30, TTC5, MTHFR, UPF2, RAD54L, NUDT10, LIF,
MIS18BP1, NFKBIE, SH3D19, PODXL, DUT-AS1, KCNJ8, TDRKH, ZNF143, THUMPD1, ACVR1B, ZNF146, POM121C, KIAA1143, HPS5, THRAP3, KLHDC10, RAB11FIP3, XYLT2, ADAT1, KLHDC4, RPS6KC1, BNIP2, ZNF106, ARID3A, SENP1,
SYT17, CERS4, ZNF160, PRKCZ, PWP1, HERC4, DHX34, TFEB, ZNF746, STRN, ALPP, SPRYD3, ZNF200, MIOS, MDM4, ZNF507, GOSR1, GRB7, IRF9, AUTS2, SUN1, MAML1, TTI2, GEN1, ZNF211,
TMCC2, MTCL1, VPS37A, KRT16, ATRIP, HOXA1, KIF24, ZNF394, RHOU, ZNF138, RB1CC1, GSKIP, SAPCD2, ARHGEF16, IFT22, SLC39A13-AS1, PXK, KANSL2, SLC41A1, COA4, MLXIPL, TMEM184B, A1BG, SFMBT1, ATXN7L3,
GTPBP8, TIAM1, TESK2, EIF3J, ZNF761, WNT5A, NDUFAF4, KDM5C, POLR2M, CXXC1, DBN1, SCRN2, SMAP2, AP5M1, MACO1, MKKS, TUBA3C, PSME4, SNAPC4, MSX1, RAB8B, CPLANE1, ARGLU1, DIAPH1, ATG16L1,
ZNF707, CHPF2, DDX51, TSLIG2, CACTIN, FBXO3, VTI1A, ENOX2, MTERF1, RUSC1, ZNF212, MRI1, RALGDS, CNTRL, TECPR1, MYT1, EIF3A, ZNF652, GATA4, LFNG, MINDY4, HNRNPH2, DNTTIP2, SWSAP1, EXO1,
SPPL3, SLPI, CEP128, TRAPPC2, CUL2, NEK11, CES2, MSL1, RNF214, BRPF3, KCNG1, KLF7, PPP2R5E, ABL1, STARD3, PPP4R4, NKX2-2, GRAMD4, VPS33A, BPTF, LRIF1, FLRT2, SLC45A4, KRABD3, POLR3F,
DPM2, TAF5L, LARP4, CEP170, LOXL3, PIGQ, ABRAXAS2, TOMM40, PWWP2B, DNAJC17, CTPS1, SAMHD1, UGCG, RASSF3, RHBDD3, DENND5B, IL18BP, SCRN3, ERCC6, STK10, SMAD1, MTA3, CRY2, OTULINL, MLH3,
MIGA2, PITPNM3, PRR5-ARHGAP8, POC5, CASP2, TRIM62, BCLAF1, WIPI2, NR1D2, LBX2, ZNF512B, SPTBN5, RGS7, MYO18B, DISP2, SHPK, TLR6, BDNF, FRYL, EIF2B2, ZFP62, TRIM4, MSH2, PWWP3A, FASTKD3,
GNE, ZNF846, RAB3IL1, RHPN2, SGO2, STARD4, MYO1E, AMOTL2, SLC35E3, ALG12, PUDP, TMEM243, ZCCHC17, ELOVL1, EIF2AK2, LZTS3, FAM156B, SLC29A3, MCU, FAM241B, DPH3, TOP3A, C2orf69, DTD1, RELT,
KIF13B, BCORL1, RELB, AKR1E2, RCCD1, HMGCL, PRKX, MEIS1, RCE1, NKRF, WDR20, SMAD4, COA6, UBE3A, LPCAT1, MUC12, RHBDD1, CYP2R1, ECHDC3, USP35, MLLT6, SYT12, ZBTB43, PID1, FYRD1,
CIPC, SEH1L, RERE, OSGEPL1, ADORA2A, AGO1, EEF1AKMT3, AMPH, ELAC2, SMARCD1, DNAJC27, PPP1R11, ZIK1, SMOC2, INTS7, MIS12, STARD9, CC2D1B, JAG1, TANGO6, PNISR, SLC15A4, TET3, PRKAB1, SREK1,
FAM193B, SS18L1, ZNF320, YTHDF2, TRIM68, GAN, PFKFB4, COQ5, PPP3R1, TRABD2B, ATP6V0A2, RBMS1, TMEM69, NAA80, DNMT1, FAM3A, LRFN4, KTN1, CHCHD1, PSPH
